Gene list: S-Adenosyl-L-methionine (disulfate tosylate)_NCI-H596
Species: Homo sapiens
Database: Harmonizome dataset Tahoe Therapeutics Tahoe 100M Perturbation Atlas
Description: S-Adenosyl-L-methionine (disulfate tosylate) perturbation in NCI-H596 cell line (Tahoe Therapeutics)
Set type: drug perturbation
Association: gene-drug perturbation associations by differential expression of gene following drug perturbation
Measurement: gene expression by RNA-seq

Increased expression (71):
EGFR GPRC5A NAV2 PDE3A PSD3 NALF1 TRIO CDH13 P4HB PABPC1 WASF2 ESYT2 EZR SMURF1 PRKCA MKLN1 MAML2 STC1 MACF1 BRIP1 PDE10A KTN1 PUM2 CEMIP ARHGEF12
ITGA6 ZBTB20 MYOF COL6A1 NAMPT CALM2 COL6A3 LIMCH1 INHBA RBM25 EIF4G2 HERC4 MYO5B MED13L KIF5B STAG2 AHNAK FLNB PPFIBP1 RPS16 IGFBP3 RPLP1 ASAP1 TCF7L2 LMO7
KHDRBS1 ROBO2 CDC42BPA HNRNPA2B1 MMAB HSP90AA1 CARD16 SNX9 POTEF JMJD1C SRRM2 EXT1 PDLIM5 NPAS2 KCNQ5 CD55 RPLP2 ASPH NKD1 OGA DST

Decreased expression (61):
- GAPDH (glyceraldehyde-3-phosphate dehydrogenase)
- FN1 (fibronectin 1)
- NDRG1 (N-myc downstream regulated 1)
- VIM (vimentin)
- IMMP2L (inner mitochondrial membrane peptidase subunit 2)
- PDE4D (phosphodiesterase 4D)
- ITGB1 (integrin subunit beta 1)
- HSP90AB1 (heat shock protein 90 alpha family class B member 1)
- RPS6 (ribosomal protein S6)
- GPC6 (glypican 6)
- LDHA (lactate dehydrogenase A)
- TMSB10 (thymosin beta 10)
- EFNA5 (ephrin A5)
- AKAP12 (A-kinase anchoring protein 12)
- ATP2B1 (ATPase plasma membrane Ca2+ transporting 1)
- IGFBP5 (insulin like growth factor binding protein 5)
- PTMA (prothymosin alpha)
- CANX (calnexin)
- RABGEF1 (RAB guanine nucleotide exchange factor 1)
- ITGA2 (integrin subunit alpha 2)
- MAML3 (mastermind like transcriptional coactivator 3)
- PKM (pyruvate kinase M1/2)
- PTGS2 (prostaglandin-endoperoxide synthase 2)
- LIMS1 (LIM zinc finger domain containing 1)
- PALM2AKAP2 (PALM2 and AKAP2 fusion)
- FNDC3B (fibronectin type III domain containing 3B)
- NFAT5 (nuclear factor of activated T cells 5)
- SBF2 (SET binding factor 2)
- GBE1 (1,4-alpha-glucan branching enzyme 1)
- ARID2 (AT-rich interaction domain 2)
- MT2A (metallothionein 2A)
- ANXA2 (annexin A2)
- TPT1 (tumor protein, translationally-controlled 1)
- SPAG9 (sperm associated antigen 9)
- AGAP1 (ArfGAP with GTPase domain, ankyrin repeat and PH domain 1)
- WSB1 (WD repeat and SOCS box containing 1)
- MON2 (MON2 regulator of endosome-to-Golgi trafficking)
- SEMA3A (semaphorin 3A)
- AKAP13 (A-kinase anchoring protein 13)
- KMT2E (lysine methyltransferase 2E (inactive))
- CD44 (CD44 molecule (IN blood group))
- RPL23 (ribosomal protein L23)
- DSCAM (DS cell adhesion molecule)
- PGK1 (phosphoglycerate kinase 1)
- MAGI2 (membrane associated guanylate kinase, WW and PDZ domain containing 2)
- PARD3 (par-3 family cell polarity regulator)
- LAMB3 (laminin subunit beta 3)
- RPL26 (ribosomal protein L26)
- LPP (LIM domain containing preferred translocation partner in lipoma)
- PITPNC1 (phosphatidylinositol transfer protein cytoplasmic 1)
- HSP90B1 (heat shock protein 90 beta family member 1)
- GMDS (GDP-mannose 4,6-dehydratase)
- BIRC6 (baculoviral IAP repeat containing 6)
- GOLGB1 (golgin B1)
- DPP10 (dipeptidyl peptidase like 10)
- THSD4 (thrombospondin type 1 domain containing 4)
- RPS8 (ribosomal protein S8)
- MYO1E (myosin IE)
- SAMD4A (sterile alpha motif domain containing 4A)
- RBPJ (recombination signal binding protein for immunoglobulin kappa J region)
- ERO1A (endoplasmic reticulum oxidoreductase 1 alpha)
